Organism: Homo sapiens
Source: Harmonizome dataset LINCS L1000 CMAP Chemical Perturbation Consensus Signatures
Set type: small molecule perturbation
Association: gene-small molecule associations by differential expression of gene following small molecule perturbation
Measurement: gene expression by L1000 assay

Increased expression (334):
SEZ6L2 ST8SIA2 WIF1 COL9A3 PAX3 MIA NPBWR2 NPM3 SOX14 SEPTIN2 CDH5 ANXA5 NPPC CACNA1E COTL1 DLX4 OVOL1 HLA-DMA DISC1 ITPRID2 H4C7 RPL13P5 POU6F2 GJA5 FOXC2
SHMT1 TSSK2 RAMP2 IL17RC ATN1 H3C1 PLCG1 CLDN17 TEDC2 ACE EPHB4 ALDH4A1 TTLL4 TFAP2A SOX5 H1-1 RAB5IF PPP1R37 CHAD F2R COL9A1 SOX18 ACVRL1 RXFP3 KRTAP2-4
FZD9 CALCRL ZNF771 ADPRH GS1-600G8.3 COQ6 IL2 GPR173 MLN TEX28 PROCR S1PR5 HLA-DRB6 SLC25A42 ABLIM3 DGKQ MRPL41 ADGRG6 GTF2H4 TNFRSF21 TRAF4 PCDHA5 CLDN18 PRKACB FOXD2
PGC MALL NEUROG2 THRB CACNA1F ATG3 PXMP4 GDF9 SYMPK PAX7 SSTR1 NMUR1 DTYMK SNTG2 EMCN ABCD1 KCNK13 TREX2 BAG1 FLVCR2 KDELR1 ANG RFX1 PRDM13 PTENP1
IRX4 LOC283683 EYA4 KCNQ2 GRIN2D SYNGR4 NAPA OGDH FOXB1 JPH2 ZNF549 NELL2 ILKAP GDAP1 MFNG FAM222B EDN3 HERC2P3 ETS1 TAPT1 FBXO38 NAGPA OMP TYMP CDSN
GSC2 HYAL1 COL4A2 H2AC13 ERVMER34-1 CLUHP3 DOT1L CNTN6 H2BC9 ADAM11 NAAA NCAPH HMOX2 ARHGEF11 FGF3 PLEKHH3 SPANXD GNS ZBTB33 ATXN2L LLPH ALX4 ASPHD1 KCNE1 IVL
METTL16 POU3F3 ITGA10 EFCC1 YWHAH-AS1 ZNF550 TIE1 LBX1 PDAP1 FSTL4 ITGA6 CALML5 ABO ZNF385D GNGT1 LOC202181 HEATR1 ZNF8 MC3R MTSS2 HYAL2 ISOC2 LTBR SPINK5 CRYBA4
ZNF391 PPP4R4 KCNIP1 CCNK BCL2L10 CAPN10 NDUFA2 CNMD PRRG2 DDX51 RPL28 NVL TNPO1 GJC1 GOLM1 DUS2 WNT6 CST5 ZNF343 ASCC3 CDH7 FOXD3 FUT7 CD44 CBX2
BMPR2 HLA-DPA1 C22orf31 AMHR2 HOXB1 SLC6A14 GCM1 SHC1 PPDPF SCRT1 SEZ6L AANAT KRT81 PCDHGA3 GRIA1 TUFM ARR3 WNT1 BLVRA ZNF428 SLC25A5 AMBN OR10C1 MPZ PITPNM3
MGAT5 ATXN7L1 ROBO4 NKX2-5 ATP6V0D1 CRHR2 CPLANE2 FXYD5 KCNA2 UBE2I RPN2 FGF18 NFE2L3 OR2F2 GALR2 KIRREL1 TEF LCE2B STK32B KCTD12 ARRB2 H4C1 GUCY1B2 ST3GAL4 FN1
PDE6C TBX1 ATP6V0C HPCAL1 IL4 TNP2 LAMC3 GRID2 P2RY4 HTR1A PDIA3 CBR1 TRAM2 MCTP1 CRCT1 YIPF3 PCDHGB4 CADM4 CCND3 SLC35H1 PDLIM2 BTRC SERPINB7 RGS20 PCYT1A
CATSPERG SLC35F6 SH3BGRL3 SOSTDC1 LORICRIN H2AC14 SLC6A20 NDFIP1 CENPQ LY6G6C FGF6 TMX2 LMX1B PDC TLX3 EXO1 SFMBT1 NECAB3 GDNF POU4F3 PDZD2 BTNL8 FBXO24 TMED9 SRY
ELOVL6 CHRM4 ANKRD40 CAPN6 RASGRF1 GINS4 RAB4A DAP3 TPH1 LHX2 SDHA MGLL RUNX3 TNFRSF1B OPRD1 ADAM15 VPS53 MOB3B SLC4A10 RCAN3 PCDHA6 ENG ABCB4 CAPZB CLCN2
SLC25A30 GABRA2 DOCK1 MTRF1L DLX2 HLA-G MAP3K3 SAMD4B ASB4

Decreased expression (244):
AGL, LPAR2, DEPTOR, ZNF430, PFN2, TREM1, ANKRD6, TNFAIP6, PDCL, KLHL26, ERBB4, CILP, ZNF506, SATB1, COL11A1, ZNF443, ZNF85, ENC1, ZNF395, CCDC81, FBXO34, ATP11B, SRPRB, MAN2A2, PATZ1,
WT1, WWOX, NID2, PPP3CB, GALNT1, UFL1, PMAIP1, ZNF93, FAM50B, PSMB4, IGLL1, RESF1, GMEB1, NR1D2, CPSF4, ARHGAP5, ANKRD46, ADGRG3, MMP9, FAAH, MAP3K8, ZNF124, RRAGD, FGF7, RSBN1,
CDK14, PDP1, JAG1, VPREB1, CAB39L, ERLIN2, NLRP3, HECTD4, ECSIT, LHPP, DDHD2, TMF1, LDLRAD4, C3AR1, DENND1B, VAV3, MYLK, MMP8, PDGFRA, TENM4, TMEM47, ILF3, CLEC11A, RABGAP1L, CAPN1,
RBM41, DCAF4, PGLYRP1, CEP43, APPL1, FLRT2, TSC1, SPAG7, ING3, OXSR1, ZNF253, LRRK1, RPP38, STAP2, PBRM1, NFAT5, KLHL2, MAK16, LRRC40, PRC1, CCND1, MKRN2, ZWINT, SLC39A14, AVIL,
ATP13A3, DCUN1D1, RGS16, CASP9, GEMIN8, SLC2A1, IKBKB, P2RY13, IAPP, LRRC15, NINJ2, PRRG4, RAB33A, IRAG2, CCL15, ARHGAP22, SLC38A10, CYRIA, TRIM24, CHN2, ST3GAL6, SOD2, DNM1L, PHF21A, THRA,
LRRC2, SLC44A1, HIVEP2, BTBD1, CXCL2, BCL11A, SC5D, FPR1, PABPC4, PIK3CG, JUP, TRIT1, LINC01963, ABRAXAS2, SUMO4, IGBP1, SMARCD3, MAPK6, CD177, BSPRY, THAP1, SH3PXD2A, PLPBP, CST7, LMF1,
ARID4A, MAP1A, HIC2, IPCEF1, SINHCAF, ZBTB43, NUP133, SUGP2, BACE1, FCHSD2, THBS2, CRY2, UBE3C, LRP8, PLSCR4, SLC35D1, TMCC2, PIK3R1, CDC37L1, TSEN2, INTS3, ZNF107, EVI5, PINLYP, BTBD3,
CRKL, DIAPH2, MAU2, DUSP22, HEATR6, ZNF415, PCF11, DCAF13, DGKI, SNAPC1, VEGFC, PCLAF, ADAMTS5, MOK, METTL18, TMEM260, BANK1, GNG7, UBXN2B, ERMAP, CRISP3, APPBP2, TRIM23, DTX4, TSPOAP1,
RASA2, RBM12B, CDC42EP2, INSR, EHF, GUCY1B1, PPP2R2A, ARID3A, NCOA3, DNAJC16, CEP295, OFD1, VPS33B, MACIR, PRTN3, ZDHHC17, NCF4, GLG1, FOSL2, SCMH1, PKNOX1, PTK2B, ZNF292, ADNP2, CSF1,
MRAP, TTI2, RBM15B, CLDN10, LMO7, MAPK1IP1L, ITGB3BP, PRKCI, IL7, KCNA5, USP22, P4HA1, CRTC3, GORASP1, IL4R, AKTIP, KCNJ2, ATG14, MAP2K1

Gene list: BRD-K98117883
